# Trim28 knockout mouse GSE32224 sample 2033

Organism: Mus musculus
Source: Enrichr library Gene Perturbations from GEO
Set type: genes differentially expressed after knockdown, knockout, mutation or overexpression of the named gene
Resource: http://www.ncbi.nlm.nih.gov/geo/

Up-regulated or higher (349):
9530080O11Rik, Acaa2, Acadm, Actb, Actr10, Aldoa, Arhgap25, Arhgap4, Arhgap45, Arhgdib, Arl5c, Arpc1b, Atxn2l, AU018091, B4galt1, B9d2, Batf, Bcl3, Bcl6, Blnk, Brd2, Btg1, Btla, Calm2, Card11,
Cbr3, Cbx4, Ccdc102a, Ccdc88b, Ccl5, Ccr7, Cd3d, Cd52, Cd74, Cd79b, Cd83, Cdkn2d, Cdr2l, Chaf1b, Chaserr, Chd3, Chd4, Chil3, Cirbp, Clasrp, Clic1, Clk1, Clk3, Cnppd1, Coro1a,
Cotl1, Cox17, Cox6a1, Cox7a2, Cpsf7, Crebzf, Crip1, Crlf2, Csnk1a1, Cxcr5, Cyp2s1, D10Bwg1070e, Daxx, Dazap2, Dctn6, Ddt, Ddx3x, Ddx5, Dgka, Dnah8, Dnajc15, Dop1b, Drc1, Dusp2, Dynlt1b,
E4f1, Eef1a1, Ehmt2, Eif1, Erdr1x, Evl, F12, Fam193b, Fam241a, Fau, Fbxo2, Fbxo31, Fcmr, Flna, Fmnl3, Fth1, Fus, Fxyd5, Fyb1, Gdi2, Galt, Gimap6, Gm9757, Gmfg, Gpi1,
Gramd1a, Grap, Grb2, Grcc10, Gstp1, Gstt2, H1f2, H1f4, H2-D1, H2-K1, H2-Q4, H2-Q7, H2-T23, H2ac1, H2ac10, H2ac20, H2ac23, H2aj, H2az2, H3c14, H3c4, H3f3b, H4c1, H4c14, H4c4,
H4c6, Hacd3, Hcls1, Hdac1, Hdac4, Hint1, Hmgb1-rs17, Hnrnpf, Hnrnpk, Hnrnpm, Hnrnpu, Hsd17b4, Hvcn1, Icos, Ifi211, Ifi27, Ifngr1, Ift27, Igflr1, Ighm, Ighv14-2, Iglc3, Il2rb, Irag2, Irf1,
Itgb7, Itpr3, Jak1, Jak3, Jmy, Junb, Jund, Kbtbd11, Kif21b, Klf2, Klf4, Klf6, Klhl6, Kmt2a, Laptm5, Lat, Lck, Lcp2, Lemd2, Limd2, Lime1, Lrrc58, Ltb, Ly6c1, Ly6c2,
Ly6d, Ly6e, Lypla2, Lyz2, Malat1, Man1a, Map4k1, Mapk8ip3, Mat2a, Max, Mbd1, Mdh2, Mgst2, Mical1, Miip, Mindy3, Mknk2, Mllt6, Mnt, Morc3, Mrpl24, Mrpl33, Mrpl58, Myh9, Myl6,
Myo1g, Myo9b, Ndufa13, Ndufa5, Ndufb7, Neat1, Nelfb, Neurl3, Nfkbia, Nisch, Nlrc5, Nsg2, Numa1, Nup210, Pbxip1, Pfn1, Pgpep1l, Pif1, Pik3ip1, Pisd-ps3, Pitpnm1, Pkp3, Plac8, Plaur, Plin3,
Ppcdc, Ppp2r2d, Ppp6r1, Psmb10, Psmd3, Psme1, Ptma, Ptpn18, Ptprc, Ptprcap, Rac2, Ramp3, Rbm3, Rcsd1, Rdm1, Resf1, Rgcc, Rgs2, Rn28s1, Rnf166, Rnf187, Rpl11, Rpl12, Rpl22, Rpl26,
Rpl35a, Rpl36, Rpl37a, Rpl38, Rpl41, Rplp1, Rplp2, Rps12, Rps13, Rps20, Rps24, Rps27, Rps27a, Rps4x, Rsrp1, S100a4, S100a6, S100a8, S100a9, Saraf, Sart3, Satb1, Selplg, Septin9, Serinc3,
Sfpq, Sh3bgrl3, Sharpin, Shisa5, Sidt2, Skap1, Smc4, Smpd1, Snrnp70, Socs1, Socs3, Sod1, Son, Sp110, Spn, Spop, Srgn, Srrm2, Srsf5, Stat3, Sting1, Stk17b, Strn3, Sumo1, Sun2,
Supt4a, Syf2, Tapbp, Tcf25, Tcf7, Tcrb-J, Tdrd9, Tecpr1, Tesc, Tfam, Tgfb3, Tmed9, Tnfaip3, Tnfrsf18, Tnks2, Traf1, Trbv13-2, Trim24, Trim55, Trpc4ap, Tspoap1, Ttc13, Tuba1a, Tubb2a, Tyrobp,
Uba7, Ubb, Ubc, Ube2b, Ube2s, Uba52, Upk1b, Uqcrh, Usp7, Uvrag, Vps28, Vps54, Wfdc2, Wipf1, Xlr4b, Zbp1, Zc3hav1, Zfp442, Zfp52, Zfp53, Zfp985, Zfp987, Zfp994, Zyx

Down-regulated or lower (251):
1600029O15Rik, 1700073E17Rik, 2510022D24Rik, 3000002C10Rik, Abcb9, Actg1, Actg2, Adgre5, Adh5, Ahsa1, AIM1, Anapc13, Arhgdia, Arl6ip5, Ass1, Atp1a1, Atp5f1d, Atp5f1e, Atp5mc1, Atp5mc2, Atp5mc3, Atp5mg, B230369F24Rik, Bbc3, Bola2,
Bst2, Btf3, C1qbp, Cacybp, Capg, Card19, Ccdc85b, Ccnd2, Cct2, Cct7, Cd5, Cd6, Cdc37, Cdipt, Cdk2ap2, Cfl1, Chchd10, Chchd2, Cnn2, Cops9, Cox4i1, Cox5a, Cox6c, Cox7a2l, Ctss,
Dapl1, Ddit4, Ddx25, Ddx54, Dnajb1, Dok2, Dtx1, Dusp7, Ecm1, Edf1, Eef1b2, Eef1g, Eeig1, Eif3f, Emp3, Enkd1, Fasn, Fbl, Gapdh, Glud1, Gm10653, Gm12191, Gm13777, Gm15032, Gm5069,
Gm6498, Gm6607, Gm6987, Gpr183, Gpr83, Gpx1, H2-T22, H2ax, H60a, Hsp90aa1, Hsp90ab1, Hspa1a, Hspa8, Hspd1, Hsph1, Ier2, Ier3ip1, Ifi27l2a, Igfbp4, Igtp, Inpp4b, Itgb3, Itm2a, Klk8, Krtap4-6,
Krtcap2, Lamtor2, Ldha, Lef1, Lsm4, Lsp1, Ly6a, Mfge8, Mrpl23, Ms4a4b, Ms4a6b, mt-Nd4l, Myl12b, Naca, Ncf4, Ndufa3, Ndufa6, Ndufb3, Ndufs3, Nedd8, Nme2, Nop10, Npc2, Npm1, Npm3,
Nr4a1, Nrros, Oaz1, Pagr1a, Park7, Pcbp1, Pdlim1, Pdlim4, Peli1, Pgk1, Pip4p2, Polr2g, Polr2l, Pop5, Ppargc1b, Ppdpf, Ppia, Ppib, Ppic, Ppp1ca, Ppp1r14b, Ppp1r18, Psen2, Psmb1, Psmb3,
Psme2, Ptprz1, Pttg1, Pycard, Rabac1, Raly, Ran, Rasl2-9, Rgs10, Rn18s, Rnaseh2c, Rnaset2b, Zfp36, Rpl10, Rpl10a, Rpl13, Rpl13a, Rpl15, Rpl18, Rpl18a, Rpl19, Rpl22l1, Rpl23, Rpl23a, Rpl24,
Rpl27a, Rpl28, Rpl29, Rpl3, Rpl30, Rpl32, Rpl34, Rpl35, Rpl36al, Rpl36a, Rpl37, Rpl39, Rpl4, Rpl5, Rpl6, Rpl7, Rpl7a, Rpl8, Rpl9, Rplp0, Rpn2, Rps10, Rps14, Rps15, Rps15a, Rps15a-ps4,
Rps16, Rps17, Rps18, Rps19, Rps2, Rps21, Rps23, Rps25, Rps26, Rps28, Rps29, Rps3, Rps3a1, Rps5, Rps6, Rps7, Rps8, Rps9, Rpsa, Sec61b, Selenop, Selenow, Sell, Serf2, Sidt1,
Slc1a5, Slc25a5, Slfn2, Smpdl3a, Snrpd3, Snrpf, Snx20, Srm, Tagln2, Tgfbr2, Thy1, Timm13, Tle5, Tmem109, Tmsb10, Tnfrsf25, Tpt1, Trav3-3, Trib2, Tspo, Ttyh3, Tubb5, Txnip, Uqcc3, Uqcrq

Study: GSE32224
